Organism: Homo sapiens
Source: Harmonizome dataset LINCS L1000 CMAP Signatures of Differentially Expressed Genes for Small Molecules
Set type: small molecule perturbation
Association: gene-small molecule associations by differential expression of gene following small molecule perturbation
Measurement: gene expression by L1000 assay

Increased expression (84):
1060P11.3, ABCB6, ABHD4, ADM, AKR1B10, AKR1C1, AKR1C2, AKR1C3, ALDH1A1, ALDH3A1, CA12, CADM1, CD55, CEACAM6, CES1, CHI3L1, CHST15, CHST2, CTSB, DDIT4, DENND2D, DIO2, DMBT1, DNAJB1, DUSP5,
F3, FGFBP1, FOSL1, FTH1, FXYD3, G6PD, GCLC, GCLM, GLUL, GPX2, HCAR3, HMOX1, HSPA6, IGKC, IL1R2, IL1RN, KRT5, KRT6A, KRT6B, KYNU, LMO4, LRP10, LY6D, ME1, NAMPT,
NDNF, NDRG1, NEAT1, NQO1, NR0B1, PGD, PGF, PI3, PIR, PKP1, PLBD1, S100A2, S100A7, S100A9, SERPINE1, SFN, SFTPB, SLC1A4, SLC7A11, SLC7A8, SPRR2B, SPRR3, SQSTM1, TALDO1, TM4SF1,
TRD, TRDV3, TRIB3, TRIM16, TSKU, TXNRD1, UCHL1, UGDH, ZNF586

Decreased expression (39):
- LEPR (leptin receptor)
- LRRC17 (leucine rich repeat containing 17)
- CCN1 (cellular communication network factor 1)
- ASRGL1 (asparaginase and isoaspartyl peptidase 1)
- CX3CR1 (C-X3-C motif chemokine receptor 1)
- CD24 (CD24 molecule)
- PPP3CA (protein phosphatase 3 catalytic subunit alpha)
- NAT1 (N-acetyltransferase 1)
- LOC100505650
- ID4 (inhibitor of DNA binding 4)
- GUCY1A1 (guanylate cyclase 1 soluble subunit alpha 1)
- PXDN (peroxidasin)
- RNASE2 (ribonuclease A family member 2)
- NPY1R (neuropeptide Y receptor Y1)
- BEX1 (brain expressed X-linked 1)
- TFRC (transferrin receptor)
- SST (somatostatin)
- WASHC4 (WASH complex subunit 4)
- CHL1 (cell adhesion molecule L1 like)
- PCK1 (phosphoenolpyruvate carboxykinase 1)
- TLE4 (TLE family member 4, transcriptional corepressor)
- PTGER3 (prostaglandin E receptor 3)
- TFPI2 (tissue factor pathway inhibitor 2)
- VCAN (versican)
- SRSF6 (serine and arginine rich splicing factor 6)
- AHR (aryl hydrocarbon receptor)
- SEMA3C (semaphorin 3C)
- CD36 (CD36 molecule (CD36 blood group))
- RTN1 (reticulon 1)
- PRUNE2 (prune homolog 2 with BCH domain)
- PTGER4 (prostaglandin E receptor 4)
- CLIC5 (CLIC family member 5)
- TNS1 (tensin 1)
- STXBP2 (syntaxin binding protein 2)
- PLAGL1 (PLAG1 like zinc finger 1)
- DHCR24 (24-dehydrocholesterol reductase)
- EREG (epiregulin)
- CCN2 (cellular communication network factor 2)
- PNMA2 (PNMA family member 2)

Set: BRD-K75999307_NCGC00182357-01_HEPG2_6.0_h_10.0_um
